CPC013 PC3 6H-BRD-K16541732-10.0
Homo sapiens, Enrichr library LINCS L1000 Chem Pert

Set type: genes differentially expressed after treatment with a drug or compound
Resource: https://clue.io/

Up-regulated or higher (20):
BCR, CALY, ASRGL1, H2BC8, NOS3, ERLIN1, CAPN10, ATP6V1E1, ADCY2, ADH5, SMYD3, BNC2, ADARB1, ADD3, CDHR1, GABPB1, WASHC3, CDH3, AURKA, FGA

Down-regulated or lower (11):
ADAMTS2, CLN5, CPS1, CPS1-IT1, FBLN1, FMO5, HLF, HLTF, HNRNPH2, HTR3A, KRT31
